Organism: Homo sapiens
Source: CM4AI KOLF21J CRISPRi Gene Perturbation Atlas, Harmonizome

Up-regulated genes (227):
ABCC2, ACOT1, ACTL10, ACY3, ADARB1, ADGRF5, ADGRG3, AGR2, AMPD1, APOC4, APOE, B3GALT5, B9D2, BAHCC1, BHLHA9, BMP15, BPIFC, BRAT1, BTBD16, BTG4, C5orf52, C7orf57, C8orf74, C8orf89, CA13,
CARD6, CCDC27, CCDC28A, CCDC70, CD160, CFAP206, CFAP45, CFAP53, CIBAR2, CMTM5, CNTNAP4, COBLL1, COL9A2, COX4I2, CREBL2, CRX, CSNK2A2IP, CSNK2A3, CST1, CTXND2, CX3CL1, CYLC1, DLK2, DMRT3, DMTN,
DNAAF5, DNAJB4, DNAJC5G, DNALI1, DOK2, DPEP1, DPEP2NB, DRC1, EFCAB3, ELFN2, EPHB4, ERICH3, FAIM2, FAM131C, FAM151A, FAM163A, FAM220A, FAM3D, FOXR1, GALNT15, GAS7, GC, GDE1, GDF10, GDF6,
GH1, GJB1, GLI2, GLUD2, GOLGA7B, GPR26, GSTA1, GUCY2D, GZF1, H2BC1, H3-5, H4C6, HAVCR1, HHAT, HHIPL2, HHLA2, HSDL1, IDH2, IKZF5, IL18, IL40, ISL1, ITIH2, IZUMO4, KCNJ15,
KCNK16, KLK12, KLLN, LAMP5, LGALS12, LGALS4, LILRB5, LOXL4, LRRC73, LRRC74B, LTA, LY96, MAGED2, MAMLD1, MAP9, MDC1, MED20, MGARP, MGAT4D, MMP20, MRC1, MROH2B, MRPL21, MRPS22, MRTFB,
MS4A15, MS4A6E, MT1X, MYO16, MYO1A, MYOT, NDUFB2, NEUROD2, NGF, NHP2, NHSL3, NMUR2, NPAS4, NRGN, NUGGC, OAS2, OC90, ODAD1, OOSP4B, OR2B6, OR52N4, OR8D4, OVCH1, P2RY2, PCDHA7,
PDZRN4, PENK, PERM1, PEX2, PF4V1, PIGA, POGK, POLR3G, PRG4, PROX2, PTGER2, RASSF5, RBM24, RGS4, RNASE6, RP1, RXFP2, SAPCD1, SCARA3, SERPINA2, SERPINB2, SGCA, SIGLEC11, SIGLEC9, SIL1,
SLC25A2, SLC25A34, SLC28A2, SLC2A5, SLC2A7, SLC6A4, SMIM43, SMLR1, SPAAR, SPAM1, SPHKAP, SRRT, STAB1, STAP1, STYXL2, SULT1A3, SYT15, TAS1R1, TAS2R19, TAS2R31, TBC1D4, TFAP2C, THTPA, TIMELESS, TLNRD1,
TLR10, TMEM150B, TMEM271, TNC, TRAF3IP3, TRARG1, TRIM42, TRIM73, TRPV3, TSPAN1, TSPAN16, TTBK1, TYR, UBE2I, UBP1, UGT2A1, VPS50, VSTM2B, VTN, WNT11, YLPM1, YY2, ZNF541, ZNF565, ZNF703,
ZNF804B, ZNF879

Silenced gene: SETMAR
